CRCGN015_MCF10A.TP53.M_24H:B18
Homo sapiens, Harmonizome dataset Carcinogenome Chemical Perturbation Carcinogenicity Signatures

beta-naphthoflavone 11.11 um perturbation at 24 h in MCF10A.TP53.M (Carcinogenome)

Set type: small molecule perturbation
Association: gene-small molecule perturbation associations by differential expression of gene following small molecule perturbation
Measurement: gene expression by L1000 assay

Increased expression (9):
CXCL2, INTS3, ACAA1, FZD7, STK10, CXCL3, SLC25A13, TIPARP, DENND2D

Decreased expression (10):
- CTNND1 (catenin delta 1)
- PTK2 (protein tyrosine kinase 2)
- BASP1 (brain abundant membrane attached signal protein 1)
- RGS2 (regulator of G protein signaling 2)
- PSRC1 (proline and serine rich coiled-coil 1)
- PCCB (propionyl-CoA carboxylase subunit beta)
- RAD51C (RAD51 paralog C)
- CBR3 (carbonyl reductase 3)
- TMX2 (thioredoxin related transmembrane protein 2)
- CPSF4 (cleavage and polyadenylation specific factor 4)
